Gene set: Transmembrane Receptors Encoding Genes Enriched In Pericytes PMID25186741
Species: Homo sapiens
Database: Enrichr library HDSigDB Human 2021
Study: PMID:25186741
Set type: gene signatures collected for Huntington's disease research
Resource: https://www.hdinhd.org/

Genes (21):
ABCC9, CELSR1, COLEC12, DDR2, EDNRA, FAS, FZD5, IFITM1, IFITM2, IFITM3, LEPR, MRC2, NPY1R, OSMR, PDGFRB, PDGFRL, RARRES2, S1PR3, SCARF2, SFRP1, TGFBR3
